Organism: Homo sapiens
Source: DSigDB
Evidence: expression signature from Connectivity Map microarrays

Down in HL60 cells (1):
- RAD23B (RAD23 nucleotide excision repair protein B)

Down in PC3 cells (3):
ANP32A, APP, TAF15

Compound: oleandomycin
